Organism: Homo sapiens
Source: CM4AI KOLF21J CRISPRi Gene Perturbation Atlas, Harmonizome

Up-regulated genes (244):
ATP6V1F, SCAMP3, PLA2G4B, APOB, SMU1, STYX, CCDC152, OLFM4, CCDC42, ZBED6, SPAAR, NRGN, HIC1, GPR6, GBP6, TNR, DTX1, TOMM20L, MCHR1, LOC124904542, TJAP1, ATP1A4, LGSN, C8orf48, CA6,
YIPF7, NAGS, PDE1B, TTC9B, SYT5, NRN1L, LOC124900192, PCDHGB1, HAPLN4, ZFP92, MS4A12, TTC24, GOLGA7, LY86, LRRC74B, GAS2L3, MID1IP1, F13B, PFN4, APMAP, KNG1, ABCC2, PLD2, ICAM5, FAM81B,
OR2AT4, C1orf141, TLR1, ALDH3B1, RASSF8, CYP26B1, NKAPL, REELD1, LAMB4, NLRX1, ACOT6, NEU4, SIX3, WLS, ZC3H12D, POLR2I, MS4A13, ADAMTS6, IKZF2, NDST4, PRH2, TMEM236, PDF, KCNC2, TMEM50B,
WNK4, DBH, PCDH20, TUBB1, ADRA1B, PNLIPRP1, RGS11, DNAJC5B, VSTM2A, DNASE2B, TTC36, AK9, EFR3A, LOXL4, ADAM11, ATOH1, SMPD1, MYH8, SHISA7, GATA4, APOD, RTN4RL1, KLHL1, PRM1, GPRIN2,
DRD1, CHRNB4, VGLL4, PTP4A1, SLC32A1, ISM2, RXRG, SH2D4B, SMIM41, STRC, CYP3A4, BCL2L15, KCNH3, ACE2, STARD13, LHX6, ELMO3, ANKRD34A, PUF60, TBPL2, GIGYF1, NIBAN3, SNRPA1, AKR7L, LMO1,
RASGRP3, HGFAC, OVCH1, CAPN8, FAM135B, ASIC3, TBX3, SLC6A19, GSC, CRYGB, FYB1, FAM186A, ANKRD2, TBX10, SLX1A, PKP1, H2AC1, SDCBP2, ADCY4, SLC15A5, AWAT1, CFAP107, C8orf89, NEURL3, SIX1,
PDE7B, CLDN23, BHLHE40, GPR37L1, MLC1, RANBP9, DUOXA2, MGAM2, ALLC, AGR2, TPPP3, QRICH1, CEL, EPHA3, SOX1, SAA1, ARHGAP40, SCNN1G, NOX3, SLC18B1, SFTPB, FAIM2, S100A1, RDH16, CMPK2,
CNMD, MESP1, FGFBP2, NNMT, HLF, LOC124906010, SOSTDC1, RS1, SPATA31C2, APOBEC3H, PRB3, LRRC72, SUSD2, CFAP73, RPA4, SIM2, DRD4, FAM216B, OPTC, RCN3, CDC20B, TMEM200B, FOXC2, XKRX, NPIPB15,
XCR1, ACOT1, RNPEPL1, LOC124901449, GPR149, PCDH15, LMBRD1, CEACAM21, CIDEA, ZNF621, SMC3, RAB10, GOLGA8H, TGM2, PAX6, SMIM13, KIF5B, ASB11, ARHGEF25, OLFML1, C1GALT1, OOSP4A, PTH1R, PVRIG, TBX15,
TDRD1, FAM221B, VSTM2L, TFEC, PNLIPRP3, PCDHA2, PABPN1L, REC114, TCHH, SKOR1, RCE1, KLK7, LGALS7B, DIPK1C, SPAG6, SACK1A, PRSS54, LILRB3, PHOSPHO1

Silenced gene: ODF2L
